Gene list: BRD-K02581333_Protein Tyrosine Phosphatase Inhibitor IV_PC3_6.0_h_10.0_um
Species: Homo sapiens
Database: Harmonizome dataset LINCS L1000 CMAP Signatures of Differentially Expressed Genes for Small Molecules
Set type: small molecule perturbation
Association: gene-small molecule associations by differential expression of gene following small molecule perturbation
Measurement: gene expression by L1000 assay

Increased expression (13):
- PFKM (phosphofructokinase, muscle)
- S100A9 (S100 calcium binding protein A9)
- CD40 (CD40 molecule)
- H2AC6 (H2A clustered histone 6)
- CPB1 (carboxypeptidase B1)
- TSPYL5 (TSPY like 5)
- SPRED2 (sprouty related EVH1 domain containing 2)
- CA12 (carbonic anhydrase 12)
- 1060P11.3
- S100A8 (S100 calcium binding protein A8)
- OPN3 (opsin 3)
- CHST2 (carbohydrate sulfotransferase 2)
- EFEMP1 (EGF-like fibulin extracellular matrix protein 1)

Decreased expression (9):
PIP PTN TYRP1 CDKN1B ASS1 CBR3 TUBB2A OXTR MYH11
